# CA-16-ZL71_10uM

Organism: Homo sapiens
Source: Harmonizome dataset NIBR DRUG-seq U2OS MoA Box Gene Expression Profiles
Set type: drug perturbation
Association: gene-drug perturbation associations by differential expression of gene following drug perturbation
Measurement: gene expression by RNA-seq

Dose=10uM, Ceftriaxone, Antibiotic;Antibacterial;organic anion transporter inhibitor targeting SLC15A1, SLC22A6, SLC22A8, SLC22A11, pbp2b (Novartis, 5479530)

Increased expression (72):
FBXW5, PGP, PTPMT1, ATOX1, BUD31, CST1, RHOG, PLXNB2, SEC61A1, PPDPF, COX8A, PPP2R1A, KRT17, NDUFS7, RPS15, NDUFV3, EIF6, DHX37, TUBB, ITGA3, SSR4, ADRM1, EIF5AL1, CLPTM1, AP2S1,
COPZ1, TPRA1, C12orf57, KRT18, RSL1D1, GSDMD, MYL2, RPL31, SCAND1, RPL37A, TOMM40, GRN, LMNA, ADGRE5, MVP, MYL12B, ACTN4, TAGLN, CLPP, BCAR1, CTSD, DNM2, SLC48A1, APEH, HMGA1,
FKBP2, NDUFA11, ARL2, SH2D4B, SNX8, TMEM109, FUS, MSRB1, LINC02762, KRT81, PRAF2, EPHA4, MAPKAPK2, FXYD5, GPC1, NDUFA13, PLEC, REEP2, PCOLCE, ARHGEF25, MRC2, ZMPSTE24

Decreased expression (427):
STMN1, POLR3E, MAX, RPL12, ATP6AP1, WNT10A, MTHFD2, EIF4A2, TPGS2, PPP6R3, TPT1, CNIH1, BTF3L4, GXYLT2, UBE2K, TMEM186, PCLAF, EIF4G3, HMGB1, FXN, DYNLL1, CCNK, RPL4, HEBP2, FEN1,
JPT1, NBEAL1, RPL6, CLPTM1L, KRT10, RPS8, FOXD1, RPS20, RAN, HAT1, RPL32, RPS6, EIF1B, SF1, SRSF9, GPN1, GOLGA7, ITPK1, COX7C, EBNA1BP2, PGK1, FTH1, S100A10, RBMX2, CEP55,
ARL2BP, TIMM9, DNAJB11, RPL23, ASDURF, MPC2, RPS4X, PPP2CB, YBX1, CHKB, IKBKE, IKBIP, C1orf174, COPS9, TARDBP, MOSMO, TFRC, LARP6, PTTG1, FANCE, PSMA1, TXNL4A, IGSF9, RPS3A, FGFR1OP2,
ARPC2, TRIM37, SEPHS1, PSMC4, MORF4L1, CCDC34, HTATSF1, EIF3L, SPAG5, PPP2R2A, ESCO2, CPA4, PRAME, QSER1, MAP3K7CL, SGPL1, PCBP1, PPP2R5E, WDR45B, SEC31A, RAB5IF, PPM1D, SLC38A2, KHDRBS3, COMMD3-BMI1,
PTPRA, TPM1, RPL19, SMIM10L1, DHRS2, EIF4A3, CCT4, MRPS6, GGA3, CREM, RMND5A, PRMT6, CHCHD2, CFH, COX19, RPS23, IMMT, SUMO4, RBM3, CNBP, BTBD10, RPL23A, PCMT1, CALM2, XAGE1A,
TSLIG2, CIRBP, HOXC13, ZNF185, ZDHHC3, RPL10A, KCTD9, RPL37, RBFA, CCNG2, HMGN3, NDUFS1, WLS, EIF1, GTF2H5, ZMIZ1, DNPEP, PLAC8, GMNN, TMSB4X, UQCRH, ATP6V1D, MAD2L1, SERF2, TCTN3,
TMEM219, ADGRD1, RPL7A, TAF7, NCOA3, IDE, FARP2, ZC3HC1, DPY30, C8orf58, COX5A, CEP250, PDS5A, RPL30, TSC22D1, ASPHD2, EIF4H, INTS10, LSM1, PRR3, RPL13A, NREP, HINT1, LSM5, SAMD8,
WDR26, CYFIP1, RNF144A, KANK1, IAH1, SRSF3, ERH, PRPF40B, EIF3F, MFF, SRP14, METAP2, JTB, FSTL1, SRSF4, AFAP1L1, SCFD2, LEPROT, DGUOK, NSUN4, SERTAD4, GOLGB1, NME2, EIF3J, TOMM5,
IMPA2, C5orf24, HNRNPLL, BTN3A3, PARK7, RPS27A, BRK1, COX7A2, MRFAP1, WSB2, DDX10, RGS9BP, RPL7, TIAM2, SERPINE2, ECHDC1, SEC61B, ATXN10, MAGEF1, COQ8B, SYT12, MGST1, RPL34, RBX1, NT5DC3,
FANCF, WDR59, EIF3H, MRPL43, RAVER2, ATP8B2, TOMM70, DCUN1D2, ACTG1, DERA, PEX5, BOD1, MSMO1, COMMD7, GSTM3, RAD17, PTPRG, NQO1, RPL14, SERTAD2, NBDY, PTRH2, HYAL3, HNRNPA1, NRAS,
HNRNPA3, COA1, NELFE, RNASE7, LYPD1, BRD8, LAMTOR5, EEF1D, SMIM26, ITGAE, TMEM107, SIKE1, MTHFD1L, TFCP2, MED12, IFT20, ANXA5, IST1, MUS81, BEST1, STAT5B, CDCA3, ANKS1A, IDS, CDCA8,
TANC2, LIMD1, SRSF8, COA4, KAT14, MCUR1, RPL27A, CKLF-CMTM1, ARMC10, KLHDC8B, CDC42, OLA1, CAND1, MAT2A, TCERG1, XRCC6, NKTR, TYMS, PCCB, TMEM60, PIGC, BAG3, COPS2, EEF1B2, C6orf62,
KIAA0232, SLTM, PSME3, MAGEB2, R3HCC1L, NDUFB2, PEX13, ARMC1, MYC, PHF19, MAGEC1, PDP2, GSTT2, PLCXD1, NPC2, HADH, MRPL46, APPBP2, PSMD9, SOD1, ZNF695, ALDH18A1, TRIAP1, GSDME, RPL17-C18orf32,
AUNIP, LPIN1, HERPUD1, FCF1, ZBTB42, COTL1, STXBP1, ZNF655, PSMB9, VDAC1, RPL11, FAR1, TAF9, MTMR2, SIX4, RPS21, PTGR1, CSDE1, PFDN1, APMAP, SRI, UBE2E3, TMEM106C, RGS3, PSMB1,
SCHIP1, NOTCH2, CDYL2, CREBL2, ARFGAP3, RRS1, STARD13, PPIF, STMP1, MIOS, GOSR2, SPC25, DYRK3, MAP3K9, GTSF1, C19orf53, MRPL57, UQCRQ, TLN2, SDHAF3, SLU7, RPS19BP1, ENOPH1, ATP6V0C, NBR1,
SNRPB2, RPL3, THAP11, ZFYVE21, SRSF5, SCFD1, LRRFIP2, ARHGAP31, DZIP1, CHERP, HUWE1, SIVA1, PRPS1L1, SNX7, TUSC2, GCFC2, TFAM, RAD18, DLL3, SEPTIN2, CHCHD1, NME1-NME2, AMPH, RPL15, MAGEA4,
AKIRIN1, YBX3, BID, IFT122, RND3, TRMT5, TMEM192, RAB3GAP1, RANBP9, MCFD2, CENPVL3, CYB5A, GOLGA4, NINL, ESD, IPO9, SATB2, OSBPL10, DHRS7B, SENP5, USP25, PSMB5, IFT22, DDB1, YIPF1,
SNX14, ALDH9A1

Link: https://pubchem.ncbi.nlm.nih.gov/compound/5479530
